# Ouabain (Octahydrate)_HCT15

Organism: Homo sapiens
Source: Harmonizome dataset Tahoe Therapeutics Tahoe 100M Perturbation Atlas
Set type: drug perturbation
Association: gene-drug perturbation associations by differential expression of gene following drug perturbation
Measurement: gene expression by RNA-seq

Ouabain (Octahydrate) perturbation in HCT15 cell line (Tahoe Therapeutics)

Increased expression (100):
- PTMA (prothymosin alpha)
- ENO1 (enolase 1)
- HSP90AA1 (heat shock protein 90 alpha family class A member 1)
- TMSB10 (thymosin beta 10)
- HSPA5 (heat shock protein family A (Hsp70) member 5)
- HSP90AB1 (heat shock protein 90 alpha family class B member 1)
- MT2A (metallothionein 2A)
- TPT1 (tumor protein, translationally-controlled 1)
- PABPC1 (poly(A) binding protein cytoplasmic 1)
- EEF2 (eukaryotic translation elongation factor 2)
- FAT1 (FAT atypical cadherin 1)
- HSP90B1 (heat shock protein 90 beta family member 1)
- ARF4 (ARF GTPase 4)
- TUBA1B (tubulin alpha 1b)
- P4HB (prolyl 4-hydroxylase subunit beta)
- RAB7A (RAB7A, member RAS oncogene family)
- FTL (ferritin light chain)
- SRRM2 (serine/arginine repetitive matrix 2)
- TOP2A (DNA topoisomerase II alpha)
- POTEF (POTE ankyrin domain family member F)
- EGR1 (early growth response 1)
- S100A9 (S100 calcium binding protein A9)
- FTH1 (ferritin heavy chain 1)
- HSPD1 (heat shock protein family D (Hsp60) member 1)
- PKM (pyruvate kinase M1/2)
- MKI67 (marker of proliferation Ki-67)
- EIF4A1 (eukaryotic translation initiation factor 4A1)
- ACTG1 (actin gamma 1)
- TMBIM6 (transmembrane BAX inhibitor motif containing 6)
- NQO1 (NAD(P)H quinone dehydrogenase 1)
- KRT18 (keratin 18)
- PFN1 (profilin 1)
- LOC102724023 (glutamine amidotransferase class 1 domain containing 3B)
- GOLGA4 (golgin A4)
- TUBB (tubulin beta class I)
- ZCCHC7 (zinc finger CCHC-type containing 7)
- YBX1 (Y-box binding protein 1)
- SCFD2 (sec1 family domain containing 2)
- HLA-A (major histocompatibility complex, class I, A)
- EPCAM (epithelial cell adhesion molecule)
- FOS (Fos proto-oncogene, AP-1 transcription factor subunit)
- RPL35A (ribosomal protein L35a)
- RPL8 (ribosomal protein L8)
- EZR (ezrin)
- PA2G4 (proliferation-associated 2G4)
- HSPH1 (heat shock protein family H (Hsp110) member 1)
- CCND1 (cyclin D1)
- PHLDA1 (pleckstrin homology like domain family A member 1)
- SRP54 (signal recognition particle 54)
- SPTY2D1 (SPT2 chromatin protein domain containing 1)
- UBC (ubiquitin C)
- KPNB1 (karyopherin subunit beta 1)
- S100A6 (S100 calcium binding protein A6)
- H1-0 (H1.0 linker histone)
- NOP58 (NOP58 ribonucleoprotein)
- HMGA2 (high mobility group AT-hook 2)
- TTC3 (tetratricopeptide repeat domain 3)
- GNAS (GNAS complex locus)
- WDR45B (WD repeat domain 45B)
- BRD2 (bromodomain containing 2)
- ATP1A4 (ATPase Na+/K+ transporting subunit alpha 4)
- EIF1 (eukaryotic translation initiation factor 1)
- JUN (Jun proto-oncogene, AP-1 transcription factor subunit)
- LDHB (lactate dehydrogenase B)
- RSL1D1 (ribosomal L1 domain containing 1)
- HMGA1 (high mobility group AT-hook 1)
- EEF1D (eukaryotic translation elongation factor 1 delta)
- ATP1B3 (ATPase Na+/K+ transporting subunit beta 3)
- PER1 (period circadian regulator 1)
- RPS4X (ribosomal protein S4 X-linked)
- TIMP1 (TIMP metallopeptidase inhibitor 1)
- ARF1 (ARF GTPase 1)
- PTBP1 (polypyrimidine tract binding protein 1)
- DIAPH1 (diaphanous related formin 1)
- KRT8 (keratin 8)
- RHOA (ras homolog family member A)
- SRPRA (SRP receptor subunit alpha)
- FRMD5 (FERM domain containing 5)
- SUCO (SUN domain containing ossification factor)
- CD55 (CD55 molecule (Cromer blood group))
- PLP2 (proteolipid protein 2)
- NOLC1 (nucleolar and coiled-body phosphoprotein 1)
- SERBP1 (SERPINE1 mRNA binding protein 1)
- ATP1B1 (ATPase Na+/K+ transporting subunit beta 1)
- DEK (DEK proto-oncogene)
- CBX5 (chromobox 5)
- OSBP (oxysterol binding protein)
- TLN1 (talin 1)
- OBSCN (obscurin, cytoskeletal calmodulin and titin-interacting RhoGEF)
- ARL6IP1 (ARL6 interacting reticulophagy regulator 1)
- IFITM3 (interferon induced transmembrane protein 3)
- WDR43 (WD repeat domain 43)
- PRC1 (protein regulator of cytokinesis 1)
- SRRM1 (serine and arginine repetitive matrix 1)
- PRDX2 (peroxiredoxin 2)
- NOP56 (NOP56 ribonucleoprotein)
- BSG (basigin (Ok blood group))
- EIF5B (eukaryotic translation initiation factor 5B)
- RRP12 (ribosomal RNA processing 12 homolog)
- MYL12B (myosin light chain 12B)

Decreased expression (100):
GBE1, GAPDH, IMMP2L, PRELID2, RAD51B, TMTC2, KDM4C, FHIT, RPS2, LRBA, NEBL, SLC2A3, ZNF638, SMYD3, ANKRD12, TBC1D22A, OGA, YEATS2, MBD5, ZNF292, TAF15, ERRFI1, AKAP9, ZBTB20, BBX,
KIAA1217, AHNAK, NF1, MYCBP2, TNFRSF10B, DSCAM, CTNND1, PARP4, PATJ, MLLT3, AGAP1, RBM39, HNRNPA2B1, HELZ, ATXN1, WWC2, KMT2C, PLAUR, TENM3, WDR26, MYO9A, ZSWIM5, WSB1, ANK3, MYH9,
CSNK1A1, UTRN, EXOC6B, RNF24, CDK19, CLTC, LOC112694756, APBB2, ZC3H12B, TOR1AIP2, BABAM2, PLOD2, GPHN, VPS13B, ATG10, UBE2D3, ZFAND3, METTL15, TNRC6A, P4HA1, ZFC3H1, ANKRD36, UBR5, KMT2E, PFKFB3,
PAFAH1B1, BCAS3, DOCK7, VMP1, RALGAPA2, GFPT1, DSPP, BCKDHB, ZNF654, SCD, SETD5, RPS18, SMG1, DARS1, BRWD3, N4BP2L2, MATR3, R3HDM2, MDM2, RBM33, RERE, EXOC4, CTNNB1, DDIT4, NCKAP1
